Cell-essential genes in T84
Homo sapiens, BioGRID ORCS

Genes with a Scaled Bayesian Factor (BF) greater than 0 were identified as fitness genes (hits) for this cell line in this CRISPR screen. The modified BAGEL analysis computed gene-level BFs by the sgRNAs by averaging them instead of summing them. A 5% FDR threshold was used.

Cells: T84 (Colonic Cancer Cell Line)
Setup: Timecourse, 14 Days
Phenotype: cell proliferation
Library: Human CRISPR Library v.1.1 (CRISPRn, knockout, Cas9)
Format: Pool, negative selection
Genes scored: 17995
Analysis: BAGEL
Hit criterion: Score.1 (Bayes Factor) > 0.0
Study: Behan FM (2019), PMID 30971826

Hits (641):
SNRPG, SNRPE, SNRPD1, RPS28, RPL34, RPL21, RPL18A, RPL15, RGPD6, PHGR1, MAT2A, KIF11, BCL2L2-PABPN1, SCD, SMU1, SRP54, SRSF3, HMGCS1, RAN, PAFAH1B1, POLR2A, AURKB, SF1, MAD2L1, SNU13,
DYNC1I2, BUD31, UBL5, RPL10A, SF3B5, KCMF1, TRAPPC3, RPL11, UBE2I, RPL12, SF3B3, ANAPC10, POLR2G, HSPA8, SF3A3, RPS18, PSMA1, PSMC6, PPP3CB, RRM1, RPA3, LCE1A, PLK1, MED11, PRPF38A,
SAP30BP, ABCE1, GGPS1, RPA1, PUF60, CDK1, DTYMK, BANF1, PRELID3B, CENPM, SF3B6, INTS11, WEE1, EIF1AX, PKMYT1, FAM86B1, SSU72, SNRPD3, RPS25, SPC24, LSM5, SNRPF, RAD17, HSPE1, TUBG1,
SUPT16H, RPL3, PHF5A, POLD1, RPS21, UBA52, H2BC3, RPS15, KRAS, GINS1, PSMA2, CAPZB, CCT6A, TICRR, PCNA, SNRPA1, UTP15, CRNKL1, POLR2D, PLGLB2, ISCU, RAD1, RPL30, KIF18A, HAUS3,
RPS20, CCT4, RBM39, ATP6V1B2, KRTAP9-2, SUPT5H, PFDN6, CDC5L, NUP160, WDR33, CDC73, RPS16, CCT8, COPB1, RANGAP1, GMPS, CDC16, SRSF1, H2BC7, RPS23, POLR2B, RPS3, RPL17, VPS25, DDX56,
RPL31, HINFP, DAD1, PCID2, CHMP6, ACTR10, KAT8, NPIPA5, RPL6, SPC25, EIF2S1, DHX15, PSMB3, VIRMA, DARS1, RPS7, RBX1, CINP, ECD, ATP6V1D, PSMC5, ALYREF, PRPF19, POLR2C, RPL5,
NSA2, ZNG1C, CSE1L, CHEK1, IPO11, KPNB1, RPS14, NPLOC4, RPL23, PSMA7, RPL7, FAU, RPS4X, PSMD6, NARS1, SNRPD2, RPS11, POLR1F, TARS1, RPL13, RBM17, RPS19, HNRNPK, PSMA3, PRPF4,
CENPN, SNRNP25, COPA, THOC2, NAA38, YJU2, SEC61A1, KRTAP5-7, YARS1, SKA1, RGS13, POLR2K, CENPK, NCBP2, NUDT21, POLR2F, NSL1, POLR3B, NDUFC2-KCTD14, KARS1, DUT, NEDD1, RPL23A, RIOK1, HAUS1,
CDT1, TTK, PPWD1, GTPBP4, CDC7, FBXO5, DNAJA1, TOP1, SSX4, CDK7, SPDL1, GNL3, NANP, ATR, COPB2, TOPBP1, LSM2, NUTF2, RAD21, SNAP23, GPN2, HAUS4, EIF2B2, COPS5, SNW1,
POC1B-GALNT4, RPL38, ERH, GTF2B, SBDS, EFTUD2, VPS28, CRIPT, GINS2, CHAF1B, RPS5, ACTL6A, UPF2, SENP6, RPL37A, SCFD1, CDK11A, POLR3F, DHX9, SLU7, THOC5, SLC25A40, H2BC4, RPS6, BCL2L1,
PPP1R7, NSF, MCM2, SF3A1, H2BC9, RNMT, XRCC6, FBL, EIF4A3, RPL27A, U2AF1, ORC6, EIF2S3, HMGN5, PHB1, MYC, CLP1, NOL12, DCTN6, PSMD12, ATP6V0C, POLR2E, POLR2L, RRN3, SNRPB,
CTDP1, SGO1, TIMM23, USP39, TIPIN, RTF2, LSM7, URI1, PAK1IP1, SMC4, SDAD1, INTS4, MED31, PPP1CB, KRTAP5-10, SRP19, CDC23, RFC4, MCM7, STX4, TXNL4A, U2SURP, LSM4, RRM2, CDC123,
GINS4, ZCCHC9, RPL8, RAD9B, CKAP5, NUDT4, TRIM49D1, CCT7, PHB2, PDCD7, RPL27, H2BC15, UTP11, RPL36, USPL1, PPP1R11, SOD1, PSMB2, TPR, CWC22, TCP1, PRC1, CDC27, SNAPC1, CENPC,
CCT2, TFIP11, RPL19, XAB2, VCP, MAP2K4, PSMD14, NUP133, RFC5, USP46, GPN1, ELOC, GPR22, MAK16, CENPW, FARSB, SNRNP27, PSMC4, MCM3AP, RPL32, SNRNP70, ORC1, XPO1, RBMX2, LARP7,
EIF1, CDC45, LTO1, MTBP, RBM22, TOP2A, TRAPPC8, PIK3CA, PSMA5, ACTR6, GPN3, THOC1, SDE2, TNPO3, NUCB2, COPZ1, CAB39, UBA1, GTF2E2, TRAPPC11, RCL1, MED17, CFAP298, DDB1, KRTAP5-11,
POLR2H, SCAP, FBXW11, PHAX, MAJIN, HCFC1, ECT2, ATP6V1G1, NUP85, PFDN2, CPSF3, PSMB4, RNF4, RPLP1, TOMM40, ANKMY2, THOC7, H2AC16, TXNL4B, HNRNPC, RPL7A, KIF23, DHX16, ATP6V0D1, TCEAL7,
LSM3, POMP, ERVV-2, ELP2, ARIH1, POLR2I, RPS9, ARL2, SEC61G, MED6, CDC37, ANGPTL5, CCT5, RPAP1, IQCB1, NUF2, CENPA, EIF4E, PDAP1, CARS1, PYROXD1, IFT88, THAP5, GALK2, SYMPK,
NAA50, ARF4, NOP58, KPNA4, CSNK1A1, KRTAP9-4, TBCA, ANAPC1, GYPE, CDK9, BCLAF1, RRP15, CDC20, DHFR2, SF3B4, BIRC5, ATP6V1E1, RNPS1, RIOK2, NEDD8, MED7, HAUS2, GTF2F2, RPA2, PRIM1,
HNRNPL, RPP14, MED4, SKP1, TONSL, TOP3A, DHX8, MRPL11, METTL16, MCMDC2, PSMD11, HSPA9, BRF2, PRELID1, COPS8, MTREX, GRPEL1, ZNF284, AHCTF1, DDX39B, WDR1, NOP56, SARS1, WDR70, GNL2,
MAD2L2, PRPF31, RPLP0, SSB, GTF3C2, MFAP1, SEM1, PSMC3, RAB6A, RBM14, RBMX, PPIL2, CCDC91, PPP4R3A, COX19, SRSF7, RARS1, DDOST, UQCRFS1, CENPE, RAD21L1, RFC3, CTAGE9, NUP93, ACTR2,
SPCS2, TAF1A, PAIP1, CCDC172, PSMB7, CLTC, MCM6, RPL35A, EXOSC9, MZT1, KIN, UGT1A5, DEPDC7, BOLA3, ADSL, DONSON, HMGN1, LARS1, ANKLE2, SMC6, NCAPH, ERGIC2, ALG11, CEP126, ETF1,
VN1R1, EIF2B4, FAM133B, FIP1L1, GTF2E1, ATP2A2, TCOF1, WDR3, H2BC11, MED10, CHMP4B, TFRC, QARS1, NMI, NCAPD2, NUCKS1, ZBTB17, ZNF141, RPL4, DNM2, NFYC, PRPF8, INTS8, RSL24D1, ATP6V1F,
ZBTB35, TUBGCP6, AP3S1, YRDC, PDRG1, H2BC13, ZNF426, SETDB2, SKIC8, POTEI, SEC13, CCT3, CENPI, RPF2, RNF113A, GARS1, MRPS14, MVD, GSPT1, RACK1, TYK2, CIAO3, SLC25A25, ZNF570, SNF8,
CNGA1, TSLIG1, DLD, UFD1, NIFK, PSMB6, NMD3, TUBGCP5, TUBGCP4, DDX47, TUBA1C, CCNA2, PSMD7, DCPH1, AARS1, PTPN11, NDUFS5, DPM1, EIF3D, NHP2, IFNA21, BARD1, FSAF1, F9, ATP6V1H,
ELL, POLA2, SNRNP35, TINF2, RABGGTA, RABGGTB, AKR1C2, SF3A2, NUBP1, NAA15, ASNS, RPL14, LUC7L2, UBR4, DBF4, RAC1, PMF1, SPANXA2, RPS27A, NAPA, MCM5, PRAMEF2, LCE1C, COPS2, TSR2,
SNX6, RBBP5, SIN3A, TMEM42, H2AC14, TRNT1, LEKR1, ATP6V1A, GLRA2, THAP12, NDEL1, WASF2, BUB3, POLD3, YKT6, NCBP1
